Silenced gene: LRATD1
Species: Homo sapiens
Database: CM4AI KOLF21J CRISPRi Gene Perturbation Atlas, Harmonizome

Up-regulated genes (288):
ABCB5, ABHD15, ACOX1, ADAM18, ADAM2, ADAM7, ADRA1B, ADRB1, ADRB2, AHSG, AJM1, ALAS2, ALDH8A1, ANKRD2, ANXA5, APBA3, APOH, APOL6, APP, ARFRP1, ARHGEF16, ARL5C, ARMS2, ASB17, ASB4,
ASCL1, ASCL5, ASTL, ATF6B, ATP1B3, ATP2B3, AZGP1, B3GNT6, BBS1, BCL2L15, BNIP3L, BRSK1, C11orf91, C17orf58, C1GALT1C1L, C8orf74, CACNA1S, CAMK2A, CBX8, CBY2, CCT8, CD300LF, CDC25C, CHI3L2, CHIT1,
CLDN22, CLEC7A, CMC1, CNMD, COLEC10, CRH, CRYBA1, CSAD, CST11, CSTA, CTSF, CWC27, CYBC1, CYP1A1, CYP2F1, CYP3A43, DBX2, DDIT3, DERPC, DHH, DIAPH2, DMRT1, DNAAF6, DNAJC5B, DSG3,
DUSP29, EGFL7, ELFN2, ENTPD8, EPHA5, EPPIN, ERVV-1, ETV2, EXOSC10, FABP5, FAIM2, FAM50A, FGD3, FGFBP1, FIBIN, FOXD2, FUT9, GAD2, GDF6, GDF9, GFAP, GJA4, GLRX, GNAT2, GOLGA6A,
GOLGA8O, GPR55, GSDMA, GSTM5, GUK1, GYPE, H1-8, HBG2, HES7, HSF1, HSPBP1, IFI30, IFIT1B, IL5RA, IL6, IMPG2, IRF7, ISL2, ITGAM, KAT8, KCNJ5, KIF13B, KL, KLRG2, LCK,
LCT, LHX2, LOC102723971, LOC114841035, LOC128125816, LRATD2, LRRC10B, LRRC71, LRRIQ4, LY6H, MAGEC3, MAS1, MIB2, MLC1, MOGAT1, MOSPD1, MROH5, MRPL34, MRPS2, MS4A12, MS4A13, MS4A4A, MS4A4E, MSC, MYF6,
MYO6, MZB1, NDP, NIPAL2, NMBR, NOS3, NPAP1, NPIPB4, NRGN, NXPE1, OAS2, OOEP, OPRK1, OR10AG1, OR2AG1, OR2AT4, OR56B2, OR9H1, OSR2, OTOA, OXT, P2RY13, PABPN1L, PAM16, PAX6,
PCDHA2, PCDHGA3, PCDHGB2, PDE6A, PDYN, PHTF2, PINLYP, PLLP, PNISR, PNLIPRP1, PNP, PNPLA1, POF1B, POLA2, POLR1A, POMT1, POU3F3, PPBP, PPM1A, PPP1R35, PPP1R7, PPP2R1B, PROX2, PRRT4, PRSS54,
PSMC4, PSORS1C1, PTGS1, PTGS2, PTH2, PTS, PVALEF, PXDC1, RAB34, RAD21L1, RBM4, RBX1, RERGL, RHBDD2, RIMBP3C, RNASE9, RNF220, ROPN1B, RPEL1, RPL10, RPL7A, RRAS, SBF1, SBK2, SCARF1,
SCN2B, SELP, SF1, SGCA, SGTB, SHC4, SHISA8, SKOR1, SLC14A1, SLC31A2, SLC36A2, SLC38A8, SLC6A7, SLC7A10, SLCO2B1, SNX15, SORBS1, SOS1, SPATA31C1, SPDYE9, SPINT2, SPZ1, STMND1, SYCP2, TBC1D21,
TBC1D28, TBX10, TERF1, TFPT, THEMIS, TMEM100, TMEM204, TMEM258, TMPRSS11D, TNFAIP3, TNFRSF6B, TNNI1, TRADD, TREH, TRIM50, TRIM67, TRPM1, TSEN54, TSPAN8, TSSK4, TUBG1, TUSC2, VAMP7, VCAM1, VCX3A,
VXN, WFDC10A, WNT8B, WT1, ZNF232, ZNF441, ZNF467, ZNF48, ZNF648, ZNF705D, ZNF710, ZSCAN18, ZSWIM2
